Abiraterone2
Homo sapiens, Enrichr library Proteomics Drug Atlas 2023

Set type: proteins whose abundance changes after treatment with a compound
Resource: https://www.nature.com/articles/s41587-022-01539-0

Up-regulated or higher (142):
ADAM21, ADIRF, ALAS1, ARL14EPL, ARSK, ASAP2, ATP2C2, AURKAIP1, B4GALT7, BCLAF3, BHMT, BPGM, CABLES2, CARD10, CASKIN1, CEP72, CFAP57, CHAC1, CHAC2, CLDND1, CPE, CR2, CYP1A1, CYP24A1, DDX46,
DOCK11, DST, DXO, EGR1, EIF2B4, ELF4, ELK1, ENO1, F10, F13A1, F5, FAM86B2, FANCL, FBXO44, FGF2, FJX1, FOSL1, FOSL2, FTL, GATC, GRAMD1A, H1-0, HBA1, HELQ, HMCN1,
IER5L, IFT22, ING5, INHBA, IRAK2, JOSD1, JRK, KCNK1, KIAA1210, LIPA, LMBRD1, LRRCC1, MED8, METTL25, MEX3C, MFSD6, MINDY4, MT1E, MT1X, N4BP2L2, NMRAL1, NOS1, NPTN, OPA3, PDP2,
PEX7, PHF1, PIWIL2, PKHD1, PKNOX1, PLA2G12A, POLQ, PPP1R3D, PRDM16, PRRX2, PRXL2C, PSMC1, QTMAN, RABAC1, RCBTB1, RGN, RNF130, RNF19A, ROGDI, RPP21, RYK, SDCCAG8, SEC11C, SEMA6B, SEMA7A,
SERPINE1, SESN1, SGSH, SLC31A1, SLC6A17, SMIM26, SPATA2L, STAB1, STC2, STK16, SUCO, TAPT1, TATDN2, TBC1D12, TBC1D32, TIGD5, TMCO6, TMEM129, TNNI3K, TSPAN5, TSPAN6, TTPA, VCF1, VGF, VHL,
VMA21, VWA3B, WDR35, XRCC5, YAE1, ZFP36, ZFP36L1, ZNF12, ZNF14, ZNF354A, ZNF623, ZNF655, ZNF746, ZNF77, ZNF799, ZNF808, ZSWIM3

Down-regulated or lower (144):
CEMIP, PIP, CLU, SPIN2B, NPHP3, SP100, TANC2, SH3BP2, ACOT8, COPRS, ALS2CL, MSMO1, FBRSL1, MGA, CLTA, PEX19, MTERF2, ZNF385B, HSD17B7, JPT1, SGMS2, HYPK, SPRED1, WARS2, MVK,
PTMA, HMGCS1, KMT2C, ST6GALNAC4, CPD, ONECUT2, POLR3K, KIF26A, MAN2A2, EFCAB14, REEP1, B2M, UBOX5, PCSK9, LIMCH1, KMT2B, DENND5A, HYLS1, ZNF444, MARVELD3, HPCAL4, GREB1, CCN3, UQCRH, JMJD4,
CALU, UBE2G2, MED31, PRR36, AMACR, FBXL15, NFKBIA, FABP6, BACE2, FN1, TPM4, ZXDB, MYL6, ACTBL2, PPME1, CRYBG2, PPP1R2B, SLC71A2, ATXN3, ZNF771, PDIA4, WSB2, FDFT1, PPT2, ARHGEF35,
NTN1, CCDC57, BORCS5, NUDT12, ZNF445, MYH13, TECPR1, BCAS2, ZNF594, RAB30, DAP, NAGPA, TMEM231, SCD, ADARB1, FBXW8, STARD4, YIF1B, PRKD3, SQLE, AMOT, FURIN, SELENOF, ABCC9, RAB11FIP4,
EHD2, SAMTOR, SRSF8, HNF4A, ZNF658, HMBOX1, ZMAT3, ZBTB1, CNPY2, RPLP1, FBN3, CHST15, ADSS1, ZNF282, TMPO, BORA, SGSM1, COA6, TCTN2, NR4A1, NUP62, ABCA3, TREX1, MSX1, SLC2A4RG,
STAMBPL1, FGFBP1, HFE, NMU, WHR1, FXN, TPCN1, TRAF3IP2, TMUB2, IDI1, CLCN2, MXRA7, TPM1, PLPP6, GOLGA4, COQ10B, PHLDB3, LSM5, GLT8D1
